Organism: Homo sapiens
Source: Enrichr library LINCS L1000 Chem Pert Consensus Sigs
Set type: genes differentially expressed after treatment with a drug or compound
Resource: https://maayanlab.cloud/sigcom-lincs/#/Download

Up-regulated or higher (247):
ABHD17A, ACOT9, ACSL4, ACTB, ADIRF, ADM, AK4, AKR7A2, ALDH1A3, ALDH4A1, ALG5, ANXA4, APOBEC3A, APOBEC3B, APOBEC3G, ARL4A, ARNT2, ARPP19, ASPM, ATP5F1D, ATP6V1D, AURKA, BCAS2, BCAS3, BCL2A1,
BIRC3, BIRC5, BMI1, BNIP3, BST2, BTBD1, C1QA, CA2, CASP10, CASP2, CAV1, CAV2, CAVIN1, CBX3, CCL13, CCL17, CCL8, CCNA2, CCNB2, CCR5, CD40, CDC27, CEACAM1, CFH, CHMP5,
CLEC2B, CLEC3B, COL5A1, COL6A2, COMMD3, COPS4, COX7B, COXFA4, COXFA4L2, CSF2RB, CSTA, CTSH, CXCL10, CXCL11, CXCL13, CXCL14, CYP1B1, DCXR, DDX60, DEFB1, DKK1, DMBT1, DPYD, DUT, EED,
EFNB2, ENPP2, EVI2A, FABP4, FBXO7, FGFR3, FGFR4, FGL2, FKBP1B, FLNA, FRZB, FXYD2, GADD45B, GBP1, GIMAP4, GIMAP6, GNA11, GPER1, GRWD1, GUK1, GZMA, HERC5, HERC6, HES1, HLA-DRB1,
HMG20B, HMGN3, HNMT, HNRNPL, HOXB7, HSD11B2, IARS2, ICAM2, ID1, ID2, IDO1, IFI27, IFI44, IFI44L, IFI6, IFIT1, IFIT2, IFIT3, IFIT5, IFNG, IL10RA, IL18, IL18RAP, IL1RN, IMPA1,
ISG15, ITGA6, ITGAE, ITGAM, ITGB1BP1, ITGB4, JCHAIN, KIF14, KIF20A, KLF2, KLHDC3, KRT13, KRT14, KRT17, KRT19, KRT5, LCN2, LPAR6, LPL, LSM5, LUM, LYPD1, MAL, MAPK6, MDFIC,
MECOM, MEIS2, MFAP1, MMP12, MMP7, MX1, NCF4, NDUFA5, NDUFA6, NDUFB6, NLRP2, NMU, NSL1, NUAK1, NUSAP1, OASL, OLFM4, PCK1, PCOLCE2, PDPK1, PGAM1, PIR, PLAC8, PLBD1, PLEKHF2,
PLK1, PLVAP, PMP22, POLR1D, PRDX2, PRDX4, PRKAG2, PSMA2, PSMD10, PSRC1, RAMP1, RARRES2, RBM3, RBX1, REG1A, REG3A, RGS1, RNF167, RPA3, RPS5, RSAD2, RSL24D1, RTP4, RUNX3, S100A2,
SAMSN1, SAR1B, SCAND1, SCML1, SDC2, SELENOF, SELENOW, SFN, SKP1, SLAMF7, SLC5A6, SLC6A8, SMAD6, SMAD7, SNAI2, SNAP25, SNRNP40, SNRPD2, SNRPG, SNX11, SORBS2, SPAG4, SPINK1, SST, STAT4,
TARP, TAX1BP3, TBX2, TGFB1, TGM2, THBS1, THOC7, TLR1, TNFRSF14, TNFRSF17, TNFRSF1B, TNFSF10, TRIB2, UGCG, USPL1, VAMP8, VPS37B, XAF1, XCL1, ZDHHC6, ZNF124, ZNF586

Down-regulated or lower (246):
BMP7, JAM3, TRIM22, GPD1L, SELENOP, CXCL8, PNMA2, SLC2A10, SCUBE2, UCHL1, OLIG2, S100P, RPS6KA2, MRPS16, NETO2, ITM2C, CTSB, GNA14, BAZ1A, FGG, RETREG1, PLSCR4, ATP6AP1, TNFRSF10B, YBX3,
FAM107A, BASP1, EXPH5, CSF3R, SLC1A1, PLA2G4C, TRIB3, ZMAT3, MAGI2, SRPX, ARMCX2, PTPRD, NAP1L2, STC2, PRUNE2, PCSK1, TSPAN5, WT1, PSD3, BAALC, SCGB2A2, ANK2, NOVA1, RCN1, ZSCAN18,
ZYX, MBOAT7, CELF2, CD9, TKT, ANOS1, MAGED1, TBX3, GLRX, HAL, SQSTM1, SPRED2, TRIM2, APLP2, CD44, MAP7, ATRN, TFF1, TSPYL5, FADS1, HTATIP2, CYP39A1, SPARC, VNN1, GAL,
KLHL23, GSPT2, CLEC11A, SYT17, CACNA1D, NPTX2, KRT18, FTH1, EHD3, RFC5, SOX11, TRIM9, IGSF1, CAND2, PSAT1, TIMM9, SYBU, DENND5A, GPX1, SLC24A3, CDKN1A, GDF15, KIF16B, BLNK, BACH2,
KBTBD11, FRY, THBS2, KIF5C, IMPA2, LAMA3, FN1, GSDME, HSD17B6, SCG5, AGTPBP1, NKX2-2, ECM1, MYH10, TNFRSF1A, HECA, CCN2, SPRY4, DUSP4, SORL1, SEMA5A, SCGB2A1, LONP2, WEE1, PTN,
LTA4H, PTX3, GRIA2, DHCR24, GLDC, TRPS1, LRP4, VLDLR, RGCC, PXDN, TCIM, ARMCX1, ABLIM1, BEX3, CANX, SYCP2, BEX4, SLC2A3, E2F2, FBN2, TUBB6, TACC2, PRNP, SALL2, IL20RA,
ABHD6, EDEM1, DNAJC12, TFAP2C, SLC2A6, PDIA6, FGF13, TIMP1, PLAUR, NKX2-1, CDC50A, HEXB, FLT3, NAV2, PDE8B, ELOVL4, HMOX1, NPAS2, KLHL41, SFRP1, OXTR, AREG, NAMPT, MPDZ, NAP1L1,
NR3C1, PYGB, ALDH5A1, TNIP1, SIRT3, DUSP6, PCNA, CCDC86, SIK1, DTX4, TFPI2, PNMA8A, RAB3B, ME1, NEBL, BEX1, TNFAIP3, DHRS2, PGAP1, CD55, SOD2, TCF4, SLC38A1, TLE4, LRIG1,
ZDHHC11, MAP9, APMAP, CEMIP, ASCL1, SH3GL3, MAN1C1, ADCY1, GAS7, BTG2, GSTA4, RAB11FIP1, SEL1L3, MYO6, THEMIS2, GAB2, PAK1, QPCT, RFTN1, PSAP, BLVRA, SCGB1D2, SFTPA2, TTC39A, CD37,
FHL2, ME2, HGF, ATP2A2, SPON1, TPM2, DIRAS3, WIPI1, PTPRE, ADGRL2, IRS2, RET, WWTR1, DLK1, GNAQ, MACF1, DPYSL3, NUP85, POPDC3, UCP2, GAS1

Set: BU-224
